# GSTA5

Organism: Homo sapiens
Source: Harmonizome dataset LINCS L1000 CMAP CRISPR Knockout Consensus Signatures
Set type: gene perturbation
Association: gene-gene associations by differential expression of gene A following perturbation of gene B
Measurement: gene expression by L1000 assay

Increased expression (247):
SRPX WT1 MCOLN1 CCP110 CCL21 PPP3CA IFI27 PCP4 FAM3C CDC20 ALCAM RAPGEF5 RNASE1 ASPN MNAT1 ADH1B SEMA3C MYO5C CCL19 SLC39A8 GCA SFTPB DEGS1 CCNB1 CEP170
HPGD CCL18 CD320 RPS4Y1 COL14A1 RNF144A CCL5 FUT8 CDKN3 STK26 LMO3 CTNNAL1 ADGRG2 ENPP2 CFH MYH11 MS4A6A PIK3R1 HSD17B11 GLB1L2 BCHE TIMM9 GUCY1A1 F13A1 AMIGO2
MICAL2 SMTN PLN SLC26A2 TMX4 STAB1 NVL ATP8A1 SFTPA2 CLIC5 CXCL12 CYFIP2 GGH TIPRL FASTKD3 HERC5 SLC20A1 SFTPC ADIRF CCL13 C1QB DPYD AKAP8 PENK DPYSL2
CMAHP CDKN1B ADGRF5 CLU CRIP2 MGAT2 CXCL9 PRKCA CXCL10 MAGEA3 GALNT10 STT3A GCH1 HOXA10 TMEM106B FASTKD5 CANT1 COCH RNF43 RDH14 SLC27A2 PPP1R14B DMXL1 TDO2 AP3S1
GNA11 CADPS2 TSPYL4 G3BP1 PLPP1 NR2F1 HSPA13 LAMC2 KANK2 DCN PRELP UTP14A APOD PDLIM1 HMGN5 TOR1AIP1 AGPAT5 CYP4B1 TMX1 SUCO COMP SAP30 C1orf115 PCDH9 HLA-DPA1
PMP22 HNRNPL EPB41L4B TMEM106C FCGR2B MELK FCGR2A DST CCNF FBXO5 SORL1 EPS15 HAUS3 ZFR MACROD1 PIP5K1B KIFAP3 WASF1 CHRDL1 CHN2 FGL1 LGALS3BP BAD CLGN SOS2
GLS RLIG1 HS2ST1 TSPAN8 TOGARAM1 CCNE2 MAEA COMT MOXD1 MFAP2 GOLGA8H PDGFRL NSL1 C7 ERLIN1 PTGER4 EMC9 PRPS2 UBR7 CLIC2 PPIP5K2 TBC1D9B PLXNC1 RALGAPA1 HMMR
PRIM1 TSNAX PTGIS GATA6 TPSAB1 HMGB3 ADO PCSK1N CCL15 RAB11FIP2 GGCT CEP15 ELP5 CSF2RB PPP2R3C NHS NLGN4X SACS GMFB GRB7 AP5M1 RAPSN PUF60 CD8A PLS3
CELF2 CD163 ACSL5 KLF11 DOCK4 CRISPLD2 TRIP13 CEPT1 UAP1 SYT1 FANCL NETO2 HEATR1 EMILIN1 ISLR SOCS5 PDGFC FKTN ZNF274 IFI6 SELENOP ZBTB1 SLIT1 SIGLEC1 MARCHF8
MPDZ EFCAB11 RNF11 FANCI XK CGRRF1 POLE2 MAGEA12 SLC29A1 SLCO2B1 CDC45 KRT7 CAMKK2 BICRAL TSPYL5 TCFL5 MAGED1 DCLK1 C2CD5 PON3 LTBP2 SLIT2

Decreased expression (250):
TACSTD2, AQP3, TM4SF1, MAL, PI3, S100A8, SCD5, PCNA, KRT15, SERPINB2, TFPI2, CRYAB, F3, IL1RN, DNAJB6, PDZK1IP1, RGCC, ADM, OPHN1, ABLIM1, VNN1, CA12, SPRR3, TBC1D31, TNFSF10,
CXCL8, STC1, GJA1, MGLL, IKBKE, IGFBP5, AKR1B10, KRT17, P3H2, C3, VAMP8, PPP1R15A, S100A9, KRT13, RCBTB2, WNT5A, AZGP1, KCNJ16, STC2, AGT, BTF3P11, LCN2, LPAR6, BBOX1, PITX1,
EMP1, TRIM29, PGGHG, DHRS3, PLBD1, ZHX2, MAFB, TFF1, FN1, DUOX2, NHERF1, POLR2D, S100A10, ASRGL1, SIK1, RHOBTB3, PLAAT4, HSPA1A, NEU1, AHNAK, CEMIP, STK24, FGFR3, KRT6A, TRPA1,
MUC5AC, FCGBP, ID3, RBPMS, RASGRP1, CPE, ADAM10, SPRR1B, SERPINB1, CAST, OXA1L, ZNF395, GABRP, PGD, FABP7, EZR, CRABP2, IFITM3, TUBB2A, KDM7A, NMB, PERP, SCGB2A1, SLC2A3, MAFF,
RIN2, MAGEH1, ATF3, ELL2, PTPRM, ACKR3, AKR1C2, KLF4, IPO7, KRT16, DDX21, ABLIM3, SOD2, NLRP2, SERPINB3, RTN2, HTRA1, IL6ST, SCGB2A2, SPINK4, ATP6V1F, MCM2, SLC4A4, H1-10, ITGA6,
EDEM3, PSCA, PFKFB3, CFI, TALDO1, MYOF, FOXF1, SPRR1A, HLA-B, CXCL1, LYPD3, PLK2, CITED2, ZKSCAN1, KLK11, TKTL1, ZNF83, SERPINA1, NQO1, CLCA4, ATP1A2, SERPINB5, PXDC1, LASP1, ZIC1,
GPX1, MMP7, SGK1, CCL20, LYZ, LGALS2, DEPP1, ARMCX2, CDC42, COPS7A, AKR1C1, COL1A2, PLPP3, SCGB1D2, PLIN2, GM2A, RETREG1, LYN, ARHGDIB, ALDH1A1, KANK1, HEBP2, ETFB, YWHAZ, TMEM230,
SPRR2B, S100A7, SLC2A5, STOM, TRIM44, XIC, KAZN, CRK, WIPI1, LY6D, PPFIBP2, CHI3L2, ECM1, DOK5, TRIP6, LEF1, FHL1, SALL1, ANXA2P2, ZNF91, NNMT, ZC3HAV1, AHCYL1, RNASET2, PSAP,
CYP1A1, DEFB1, GABARAPL1, ITM2C, ORM1, AP1S1, GYPC, TARBP1, ALDH3A1, ERBB4, NRIP3, ZMAT3, SCEL, CRNN, SLPI, LMAN1, B4GALT4, LOXL2, ATP9A, SLC16A4, ANXA11, SLC7A11, SMAD3, FLRT3, TLR4,
OS9, PTCH1, GCNT3, SOX9, RPL14, NAV2, NTS, GDI2, HSPB8, ZC3H12A, SIRT3, BRD7, KAT6A, GNA13, FOXC1, CSTA, TBC1D9, HSPA4, ACO1, RGS10, P2RX5, WASF2, COBL, OXSR1, PHC1

Link: https://ncbi.nlm.nih.gov/gene/221357
